XRK3F2_SW 900
Homo sapiens, Harmonizome dataset Tahoe Therapeutics Tahoe 100M Perturbation Atlas

XRK3F2 perturbation in SW 900 cell line (Tahoe Therapeutics)

Set type: drug perturbation
Association: gene-drug perturbation associations by differential expression of gene following drug perturbation
Measurement: gene expression by RNA-seq

Increased expression (100):
CYP1B1, EXT1, SQSTM1, FTL, STC2, PALLD, IFI27, SOX4, B2M, ANKRD28, HLA-B, TRIO, SLC38A2, HERC4, RPL31, ZSWIM6, PLEKHA5, INTS6, LIMCH1, SFTPA2, NTN4, CDH11, EIF1, RASAL2, TNS3,
ENAH, LOC102724023, AEBP2, ENO2, RANBP17, CRIM1, HLA-A, ATF6, TGFB2, TMSB10, TPT1, AHRR, DNAH5, HNRNPH1, ZBTB20, FBN1, GLIS3, NR3C1, NXN, LRMDA, CPEB4, ACTG1, IFI6, SEMA4A, AOPEP,
VCL, MRPS6, PLIN2, SLC5A3, N4BP2L2, GALNT2, RPL9, RAB31, SYT1, RACK1, IMMP2L, RPS29, SAMD4A, SCD, AHI1, RPS23, RPS11, RNF213, DENND5B, KLHL5, AKAP9, PTPRK, CCSER1, FOSB, NOVA1,
GPC6, RABGAP1L, SLC7A2, NRG1, RPS27, RPL35A, BICC1, RPL37A, CUX1, WNK1, TXNRD1, DST, ZFHX3, DNAH14, NFE2L2, HSP90AA1, PGRMC2, RPS15, SEMA3C, DSTN, RPL38, TCIM, LYST, AGPAT4, BPTF

Decreased expression (100):
NAMPT, HSPA5, FN1, CXCL8, RBPJ, ERO1A, HILPDA, HIF1A, ITGA2, HSP90B1, MAP4K4, HSP90AB1, NDRG1, SPAG9, FTH1, RNF145, RICTOR, ASPH, PTMA, PABPC1, ELL2, COPA, SEPTIN7, UBA6, ZNF292,
SUCO, HELZ, NUP58, RBM39, WDR45B, FAM13A, WAC, PTGS2, TXNIP, OGA, P4HB, NUCKS1, TFG, TOP2A, ACBD3, YWHAZ, PTK2, ARID4B, KDM5B, RTN4, UBR5, XPO1, KMT2E, CANX, PTPN14,
ANLN, USP3, PSMD14, BIRC6, EREG, TPD52, TM9SF3, RAB6A, DHX15, KMT2C, GOLGA4, RNF24, FOSL1, P4HA1, TENT2, PTPN12, TPM3, RAB1A, CDC73, RLF, SEC23A, GAPDH, PPFIBP1, MARCHF6, YBX1,
CENPF, SOD2, PPP2R2A, SETD5, BHLHE40, NEK7, CDC27, DCBLD2, QKI, BTAF1, NOP58, SPRED2, UBE2D3, PPP1CB, APBB2, PJA2, PELO, SMOX, BNIP3L, INSIG2, TOP1, MIS18BP1, HMGA1, CAPZA1, HNRNPA2B1
